Gene set: BRD-A18763547_-666_HCC515_6.0_h_10.0_um
Species: Homo sapiens
Database: Harmonizome dataset LINCS L1000 CMAP Signatures of Differentially Expressed Genes for Small Molecules
Set type: small molecule perturbation
Association: gene-small molecule associations by differential expression of gene following small molecule perturbation
Measurement: gene expression by L1000 assay

Increased expression (73):
- 1060P11.3
- ACP3 (acid phosphatase 3)
- ACSL1 (acyl-CoA synthetase long chain family member 1)
- ARG2 (arginase 2)
- ARID5B (AT-rich interaction domain 5B)
- ASS1 (argininosuccinate synthase 1)
- ATF3 (activating transcription factor 3)
- CD24 (CD24 molecule)
- CD93 (CD93 molecule)
- CFB (complement factor B)
- CLDN3 (claudin 3)
- COQ8A (coenzyme Q8A)
- CPE (carboxypeptidase E)
- CYP51A1 (cytochrome P450 family 51 subfamily A member 1)
- DDIT4 (DNA damage inducible transcript 4)
- DDX3Y (DEAD-box helicase 3 Y-linked)
- DES (desmin)
- DHCR7 (7-dehydrocholesterol reductase)
- EDNRA (endothelin receptor type A)
- FADS1 (fatty acid desaturase 1)
- FDFT1 (farnesyl-diphosphate farnesyltransferase 1)
- FGR (FGR proto-oncogene, Src family tyrosine kinase)
- FHL1 (four and a half LIM domains 1)
- GREB1 (growth regulating estrogen receptor binding 1)
- GSN (gelsolin)
- HMGCR (3-hydroxy-3-methylglutaryl-CoA reductase)
- HMGCS1 (3-hydroxy-3-methylglutaryl-CoA synthase 1)
- IDH1 (isocitrate dehydrogenase (NADP(+)) 1)
- IDI1 (isopentenyl-diphosphate delta isomerase 1)
- IL1RN (interleukin 1 receptor antagonist)
- INSR (insulin receptor)
- IRS2 (insulin receptor substrate 2)
- ITGA7 (integrin subunit alpha 7)
- KDM5D (lysine demethylase 5D)
- KLF11 (KLF transcription factor 11)
- LAMA4 (laminin subunit alpha 4)
- LDLR (low density lipoprotein receptor)
- LEF1 (lymphoid enhancer binding factor 1)
- MAFF (MAF bZIP transcription factor F)
- ME1 (malic enzyme 1)
- MSMO1 (methylsterol monooxygenase 1)
- NFIL3 (nuclear factor, interleukin 3 regulated)
- NPTX2 (neuronal pentraxin 2)
- NRCAM (neuronal cell adhesion molecule)
- NSDHL (NAD(P) dependent 3-beta-hydroxysteroid dehydrogenase NSDHL)
- OSBPL10 (oxysterol binding protein like 10)
- OSR2 (odd-skipped related transciption factor 2)
- PAPSS2 (3'-phosphoadenosine 5'-phosphosulfate synthase 2)
- PARP8 (poly(ADP-ribose) polymerase family member 8)
- PECAM1 (platelet and endothelial cell adhesion molecule 1)
- PLA2G2A (phospholipase A2 group IIA)
- PLPP3 (phospholipid phosphatase 3)
- PODXL (podocalyxin like)
- PPL (periplakin)
- PRUNE2 (prune homolog 2 with BCH domain)
- RBM47 (RNA binding motif protein 47)
- RGS5 (regulator of G protein signaling 5)
- RHOB (ras homolog family member B)
- RPL38 (ribosomal protein L38)
- RPS11 (ribosomal protein S11)
- RTN1 (reticulon 1)
- SCD (stearoyl-CoA desaturase)
- SLC7A8 (solute carrier family 7 member 8)
- SPINT2 (serine peptidase inhibitor, Kunitz type 2)
- SULT1C2 (sulfotransferase family 1C member 2)
- SVIL (supervillin)
- TFF1 (trefoil factor 1)
- TKT (transketolase)
- TMCC1 (transmembrane and coiled-coil domain family 1)
- TMT1A (thiol methyltransferase 1A)
- TRIB1 (tribbles pseudokinase 1)
- TRIM16 (tripartite motif containing 16)
- WFDC1 (WAP four-disulfide core domain 1)

Decreased expression (33):
- AK1 (adenylate kinase 1)
- CDC25A (cell division cycle 25A)
- COL4A5 (collagen type IV alpha 5 chain)
- COL9A3 (collagen type IX alpha 3 chain)
- CPA3 (carboxypeptidase A3)
- CPB1 (carboxypeptidase B1)
- CXCL2 (C-X-C motif chemokine ligand 2)
- DCK (deoxycytidine kinase)
- DKK1 (dickkopf Wnt signaling pathway inhibitor 1)
- DUSP6 (dual specificity phosphatase 6)
- FABP5 (fatty acid binding protein 5)
- FOSL1 (FOS like 1, AP-1 transcription factor subunit)
- FSCN1 (fascin actin-bundling protein 1)
- HIGD1A (HIG1 hypoxia inducible domain family member 1A)
- HOPX (HOP homeobox)
- HOXA5 (homeobox A5)
- IFT25 (intraflagellar transport 25)
- LDHB (lactate dehydrogenase B)
- MBP (myelin basic protein)
- NETO2 (neuropilin and tolloid like 2)
- PLK1 (polo like kinase 1)
- PLS3 (plastin 3)
- RGS2 (regulator of G protein signaling 2)
- RPS5 (ribosomal protein S5)
- SFTPB (surfactant protein B)
- SLC4A4 (solute carrier family 4 member 4)
- TANK (TRAF family member associated NFKB activator)
- TFPI2 (tissue factor pathway inhibitor 2)
- TGFBR2 (transforming growth factor beta receptor 2)
- THBS1 (thrombospondin 1)
- UGT2B17 (UDP glucuronosyltransferase family 2 member B17)
- UGT2B28 (UDP glucuronosyltransferase family 2 member B28)
- XIST (X inactive specific transcript)
